BRD-K50563598
Homo sapiens, Harmonizome dataset LINCS L1000 CMAP Chemical Perturbation Consensus Signatures

Set type: small molecule perturbation
Association: gene-small molecule associations by differential expression of gene following small molecule perturbation
Measurement: gene expression by L1000 assay

Increased expression (238):
NR5A2, PHACTR2, SLC9A2, STEAP1B, DENND1B, ZDHHC17, WWOX, CHST11, KCTD3, PHLPP2, RARRES1, SEZ6L, ASTN1, TAF1B, GOSR1, TMEM147-AS1, KAT2B, HS2ST1, GLOD4, CNTRL, TTC19, TMPRSS2, CDON, ACAP1, IL1R2,
ABCA8, IGF2BP2, NOVA1, TDRD1, F8, INSL5, OPRPN, SACS, PLA2G3, C1QA, PTPRZ1, GAA, NR1H4, KLHDC8A, MT1H, STX2, ANGPT2, FAM234B, CMA1, MAN2B1, EMILIN2, DMXL2, P3H2, PAFAH1B1, GUCA2A,
SLC30A10, ALPL, KIF16B, MT1HL1, NSUN6, RASSF2, MYO9A, POU3F2, TGFB2, CD36, ACHE, CBLIF, DCHS1, F12, HHLA2, PKNOX2, SFRP5, CD177, A4GNT, JOSD1, CILK1, KCTD9, CDC7, PSME4, KCNK10,
IFT27, LILRB5, ENOSF1, CYP17A1, ATXN7L3B, CD4, INPP5K, ITGB1, ADTRP, POLR3G, VLDLR, RAB8A, MORF4L2, KRT12, ANK2, RPIA, DTNA, BLVRB, FGF12, GBA1LP, CRYGB, CRYBB1, RBM28, TOR1AIP1, ALOX12B,
AQP8, UST, GPC3, APP, ZNF573, MYH4, RRP15, CYP11A1, GUCA2B, EFNA1, TNMD, TRAF3IP3, CD1B, UFM1, CD7, COL9A2, APOBEC3B, ACTMAP, TCP10L3, CYP2A13, C1QB, TDG, SLC7A6, AHI1, PLEKHB1,
CWH43, KRT20, ZZEF1, CCDC93, GATA4, SIGLEC1, CD3E, SCN9A, GFPT2, GSTA1, LTB4R, TNXB, KCNK3, FYB1, ARHGAP19, HS3ST3B1, EP300, MAGEC3, NTRK1, ANKRD1, EDN3, TULP2, CA4, CRABP1, MAP2K6,
BCAP29, GBE1, CYP21A2, MSH4, GNE, YTHDC2, MAK16, HSD3B2, PCDH9, HSPA2, MOB1A, GDPD3, SLC4A4, TMEM131L, FOXE1, TMED5, PPARGC1A, DPP8, CORO1C, DNMBP, HAS2, ADGRL1, NEK7, SFPQ, TUBAL3,
TREML2, RSPH14, CAMSAP2, DENND2A, SYCP2, EIF2AK3, NPRL3, RS1, LPP, MAT2A, MT1G, CNNM1, PIGR, DMXL1, ITPRID2, ADAM23, DDX3X, NLGN3, PMP22, CCDC15, GIT2, MAOB, RO60, CHD1, SULT1B1,
LRRC8B, DDX17, TEX13A, MS4A12, MMP20, PHYH, AQR, MAGEA11, GCG, PLA2G5, SEC14L1P1, SBNO1, GFOD1, TRA2B, TFCP2L1, BCO1, SLITRK3, ARMCX3, DOCK3, BTG4, AMHR2, FPGT, DRC9, AACS, SLC39A14,
UBR2, SERPINA3, UCK2, HMGCS2, SOX14, SLC36A1, POGLUT1, OXSR1, CD1E, LCP1, CD209, CEP170, WLS

Decreased expression (260):
CBR1, HSP90B2P, ITGB5, STK25, STX1A, NUP62, RAE1, NDUFA10, TFAP2A, COPS8, PPID, TALDO1, NCAPD2, BLCAP, NDUFA3, EI24, ELOB, ETS2, PAQR4, LIG1, C8orf44, RIMBP2, DDN, RTF2, RASSF7,
CCDC30, PPP1R7, STK16, TUBA4A, SPTBN2, CRLF1, PAX8, MRPL44, ESRP2, FAT2, ICAM3, RAD9A, ARHGEF5, RFC2, THAP4, RPL29, DUSP4, RIC8A, ZFTRAF1, MCF2L, PRKD2, SEMA3F, FKBP1B, IFNA6, CLDN3,
SSH3, EMX2, IFNB1, CLDN10, SAC3D1, ATP5MG, ADCY9, KIAA0319, IFIT3, COMMD9, LAMTOR2, TINAGL1, FUZ, DNAH7, PDE4DIP, ALKBH4, SLC35H1, KIT, U2SURP, COPS7B, MFF, CSNK1G1, COL10A1, RUVBL2, HDLBP,
FARP2, POLR2L, PLPPR4, RIPK4, AMBRA1, ATP5PO, NDUFV1, SAMD9, DNAAF11, CAPN10, PIGQ, CPNE1, DTYMK, ATP5MC1, ANAPC15, C2CD2L, ZNF135, LRRC14, TELO2, SMARCD2, CHMP2A, SP110, BDH1, MUC16, IFT22,
NT5E, PLXNB1, CD70, DCUN1D2, SYMPK, DCX, RPL19, FTH1, GSTP1, GTF2IRD1, THAP3, ZNF133, RNF185, MACROD1, ITGBL1, MEX3D, ASPN, PLXNA2, MEF2C, CEL, LRPAP1, BHLHE41, JCAD, HSPA1A, KIF3B,
RBM48, CCNO, CALHM2, PRPF31, HSD17B12, ABHD11, PRRG4, TMEM11, UCHL1, DFFB, RPL18, HOXC10, RASA4, EIF3I, PELO, PRSS21, COMP, SLC29A2, SNRPD2, TRIM48, PSMD13, CACNG3, SERPINE2, TFCP2, ATP6V1B1,
GUCY1B1, ZFP36L2, ZNF224, GTF2H4, CHRNG, TRAPPC6A, IER5, OGG1, FEV, ATG4B, RNF25, ZNF250, FTL, ZFP64, F11R, FKBP2, TMEM242, RPS20, L3MBTL1, LPAR3, THOP1, AKR1B1, SIX5, HHIPL2, CYTH3,
DCAF7, NOC2L, SCN3B, MED6, ARPC2, GATA2, CCNL2, PASK, PHB1, BFAR, CABYR, NELFCD, ATP5ME, LY86, PMS2P5, CDC6, NFRKB, NQO1, PRKCZ, PUF60, ANKZF1, LDB1, NDUFS7, ARL6IP4, TTC4,
EIF3F, TMA7, PLEKHG3, SEPTIN11, MVD, PRR5L, SLC26A6, CPSF1, CDKL2, MINDY2, ZMIZ2, RSL1D1, TFPT, PKP3, PMS2P3, HRAS, ZNF264, MUC5B, NDUFS8, PDYN, CASP4, LAMP5, CCDC85B, C1orf174, TOP6BL,
CCL20, ATP7B, POLE3, ERAP2, INF2, GTF3C3, USP19, E4F1, CTNNBL1, EYA1, PPP1CA, TMBIM1, ADAMTSL3, CCDC85C, SLC12A8, CRTAM, RPS3, PSMD1, SLC41A3, GABRA1, LILRA3, TPM3, CTNNBIP1, CP, NDUFB3,
TBC1D2, HINT1, CNKSR1, BST2, EPHA1, FBXL18, WNT2, SPATA2, TEDC2, EED
